Gene set: COQ5
Organism: Homo sapiens
Source: Harmonizome dataset CM4AI KOLF21J CRISPRi Gene Perturbation Atlas
Set type: gene perturbation
Association: gene-gene perturbation associations by differential expression of gene A following perturbation of gene B
Measurement: gene expression by RNA-seq
coenzyme Q5 homolog, methyltransferase (S. cerevisiae).  (NCBI Entrez Gene Database, 84274)

Increased expression (200):
WEE2, GFRA4, PDYN, PNMA5, TNFSF15, SIRPB1, GJB2, GJB1, PAX3, FGL2, AKR1C4, FBXL8, HLF, HRH1, ZNF285, LILRA5, NYAP2, MAP3K7CL, AKAP14, MAGEB10, LILRB5, HCRTR2, AVP, LGALS2, ASGR2,
C2orf78, HES2, STEAP4, DEFB105A, STAP1, DIO3, MISP, S100A1, FBLN7, SPRR1B, TRPV3, TNFRSF9, PTGER1, LRRC10B, LMNTD1, SOWAHB, PMCH, CATSPERH, ACER1, HTRA4, SPEM1, RHCG, KLHDC7B, IQCF3, PROZ,
ASB5, TRPC7, MYH1, VSIR, SPMAP2L, ZC3H11C, CPNE8-AS1, CFAP97D2, MYMK, MAJIN, ACOD1, PCNX4, C10orf53, OR52E5, AWAT1, SLC22A25, LDHAL6B, KCNG1, C5orf52, TLE6, MTNR1B, RAB41, MYH13, MIP, GDF6,
FAM228A, GATA2, SLC22A8, CNTN6, LTF, MOV10L1, FOXD4L5, LGSN, LIPC, PSMB7, APOC4, CDH10, NIPAL4, CALHM1, GOLGA6A, LCN1, CDHR4, BTNL2, KCNS1, THTPA, S100A14, TNF, FNDC1, ESAM, CIDEA,
MAGEB17, OR1B1, GABRR2, TTC9B, C2CD4B, SLC17A3, LMX1A, FAM151A, KLHDC1, ROS1, SLC36A2, RGS4, NCR3, NT5C1A, IP6K3, SIGLEC15, SIGLEC11, SLCO2B1, HLA-DOB, C8orf89, CDK20, ANP32D, SLFN12L, DDX53, MS4A12,
GPD1, ICAM5, CACNG3, POPDC2, APOL3, TGM1, TRPM8, ATP6V0D2, CD226, IRX1, APOA5, RNASE7, BTBD19, RBP4, WFDC13, NUTM2F, ZC2HC1B, CHRM4, SDSL, FOXP3, SDHC, POTEF, TUBA3D, ATP5PB, SCN7A,
TNFRSF10D, PLK3, GON7, TMEM229B, TTLL2, SLC6A13, C10orf90, PHKG1, MYL11, FGF7, ZNF547, CHAD, RPS16, RASGRF2, EEF1AKMT3, PSMC5, ASF1B, FSTL5, TTC39B, CWC27, ZNF695, GCAT, MVB12B, BTG2, VGLL3,
NOM1, GDPD1, L3MBTL2, PILRA, RPP38, KIF5A, EDIL3, NKD1, TMEM169, PCYOX1L, HSBP1, HDAC1, THAP9, FIGNL1, RPS6KA6, MATN1, GAPVD1, NOTCH2NLA, DHRS11, NOTCH2, TMEM37, SKP1, REXO2, TTC7B, TAF7

Decreased expression (99):
CTSO, PCDH19, SQLE, CEP152, COQ5, EPHX4, SYNPO2L, CDK2, SLC26A7, SLC4A10, VPS8, SMC5, MST1R, ACOT12, PYY, RAB27B, SCN4B, ZNF585B, NLRP2, B3GNT9, ANTXR2, PGM5, CPNE5, CETN2, OVCH2,
COPS2, CELA2B, NUBP2, FASTKD1, C8orf74, HHEX, COL15A1, BRICD5, ZNF441, YPEL4, PCDH12, CPHXL2, BRINP3, ULBP3, PPBP, TRIM15, HGD, HSPB6, RNF113B, CACNG2, ANXA1, LOC124900192, OIT3, SPINT4, PRSS51,
IFI16, BAIAP3, AOC3, MST1, ARG1, KLK5, TEX29, GBA3, LHX6, CXCR5, GRM6, KCNK15, KCNQ4, SUPT7L, TIGD6, REC8, DENND3, RCC1L, TXNIP, TEX264, SDC3, C1orf167, HIGD2A, ERVK3-1, TMEM150C,
OPLAH, MDGA1, DCXR, NOXRED1, CACNA1F, MYCL, GPRIN2, ZDHHC20, SLC35E2B, SOCS2, NPAS1, FBXW8, TMC7, SLC10A3, IRF2BPL, CHST6, RETREG1, RLN1, PER2, CRY2, KIRREL3, FAM174B, SCGB2B2, GTF3C1
